Set: Edoxaban (tosylate monohydrate)_RPMI-7951
Species: Homo sapiens
Database: Harmonizome dataset Tahoe Therapeutics Tahoe 100M Perturbation Atlas
Description: Edoxaban (tosylate monohydrate) perturbation in RPMI-7951 cell line (Tahoe Therapeutics)
Set type: drug perturbation
Association: gene-drug perturbation associations by differential expression of gene following drug perturbation
Measurement: gene expression by RNA-seq

Increased expression (100):
MYH9 MT2A NDRG1 MSN VEGFA ANGPTL4 AKAP12 COL5A1 PLEC PKM PPP1R15A COL6A2 SRRM2 GBE1 YEATS2 PFKP B2M CALR PHC2 LMNA FLNB HNRNPA2B1 OGT AFAP1 SPARC
RPL3 FAM13A MCL1 PGK1 TNIP1 PDE4D TGM2 CD109 CEP250 NUMA1 PLEKHA4 PRRC2C SLC6A6 GYS1 MLPH MYL6 SPTBN1 ESYT2 BNIP3 FLNA IFI44 PNISR NFE2L1 FNDC3B XPO1
PPFIA4 CDK19 HNRNPU HSP90AB1 GIGYF2 HNRNPA1 COL7A1 PHC3 MYO1B RPS17 HILPDA DOCK5 HUWE1 PABPC1 COL6A1 ASPH C1D MACF1 COPA COL13A1 RPS12 PARVB P4HA1 SET AMPD3
EIF1 ANKRD11 AFDN INSIG2 IQGAP3 PDIA6 ZNF160 FAM219A ZNF395 CNOT12 ARRDC3 RPS2 SYNCRIP AKAP13 DDX39B NONO SFPQ MAP4K4 BNIP3L ACTN4 HDGF HNRNPA3 FBXO42 ZNF638 CLIP4

Decreased expression (100):
VIM, GAPDH, HSPA5, CXCL8, CD44, FTL, TFPI2, RAB7A, H1-0, EXT1, ANXA2, COL1A1, GARS1, FN1, IER3, TIMP3, ERO1A, ZEB1, SEC31A, ABL2, POTEF, TNNC1, RABGEF1, LDHA, PTMA,
STC1, INHBA, CLIC4, HLA-B, TMSB10, FBXO11, YWHAZ, BHLHE40, RAB1A, MAP1B, QKI, STAU1, HM13, TRIP12, VCL, MORF4L2, USP15, TPT1, BZW1, ZC3HAV1, BIRC6, IFIH1, TMEM158, SERPINE1, FRMD4A,
ARL6IP1, DLG1, CDH13, ARIH1, HPCAL1, NF1, SLIT2, MKLN1, MAP4, FTH1, GNAS, LCORL, CANX, IL1B, NCOA7, BLZF1, YWHAB, ANKRD28, ARF1, ZSWIM6, IQCJ-SCHIP1, MBNL1, RBM39, RLF, ZFAND3,
SCLT1, PITPNC1, RAD21, SP100, SLC25A36, VDAC1, SENP5, HYCC1, TPM4, HBP1, UBR5, PTPRG, TAX1BP1, ZNFX1, SEC24A, RYBP, TCF12, PARP14, ARF4, P4HA2, TMEM87A, GNB1, TOP2A, PPDPF, WAC
